Set: CPC017 HT29 6H-amt hydrochloride-10.0
Species: Homo sapiens
Database: Enrichr library LINCS L1000 Chem Pert
Set type: genes differentially expressed after treatment with a drug or compound
Resource: https://clue.io/

Up-regulated or higher (7):
CIB2, ARHGAP35, C9, AKR1C1, ASMT, TBC1D31, ARPP19

Down-regulated or lower (22):
- COPS7B (COP9 signalosome subunit 7B)
- HMOX1 (heme oxygenase 1)
- KCNQ2 (potassium voltage-gated channel subfamily Q member 2)
- PHKA1 (phosphorylase kinase regulatory subunit alpha 1)
- UCP3 (uncoupling protein 3)
- SLC29A1 (solute carrier family 29 member 1 (Augustine blood group))
- LIN7A (lin-7 cell polarity scaffold A)
- NPBWR2 (neuropeptides B and W receptor 2)
- TGM1 (transglutaminase 1)
- IGHMBP2 (immunoglobulin mu DNA binding protein 2)
- PGAM1 (phosphoglycerate mutase 1)
- PPWD1 (peptidylprolyl isomerase domain and WD repeat containing 1)
- PPIA (peptidylprolyl isomerase A)
- USP15 (ubiquitin specific peptidase 15)
- ANK1 (ankyrin 1)
- EPS8 (EGFR pathway substrate 8, signaling adaptor)
- HUNK (hormonally up-regulated Neu-associated kinase)
- OGT (O-linked N-acetylglucosamine (GlcNAc) transferase)
- LAMC3 (laminin subunit gamma 3)
- MTHFD2 (methylenetetrahydrofolate dehydrogenase (NADP+ dependent) 2, methenyltetrahydrofolate cyclohydrolase)
- NR0B2 (nuclear receptor subfamily 0 group B member 2)
- PPFIBP2 (PPFIB scaffold protein 2)
